Organism: Homo sapiens
Source: Enrichr library RNA-Seq Disease Gene and Drug Signatures from GEO
Set type: genes differentially expressed between conditions of a GEO RNA-seq study
Resource: http://www.ncbi.nlm.nih.gov/geo/

Up-regulated or higher (496):
SCD, PPIA, NPPB, PRKD3, GREM1, WARS1, RANGAP1, RBMS2, EIF2S3, EMILIN2, PDPN, LRP8, VCL, NOP58, UCHL1, SAMD4A, LDLR, TUBB2B, VGLL3, APP, WDR1, RRM2, DIAPH3, KPNB1, RPL11,
RPL18A, HNRNPAB, CST1, ENO1, CNN2, PTP4A1, PDGFB, BSCL2, MCM7, SHMT2, WEE1, ETV5, MTATP6P1, RPS27L, RACK1, YARS1, DACT1, YBX3, AMD1, DHCR7, SLC7A5, HMGCR, LBR, SDC2, STC2,
IPO7, LOXL2, AP1S2, FGF2, RPS27A, RPS6, EIF4G1, LRRC8A, AK4, RAPGEF1, IDH1, ALDOA, DNAJB6, RPL17, DDAH1, RPS20, ETV4, IQGAP2, RPL41P2, RPS4X, ITGB1, PRNP, EEF2, DIAPH1, HSPH1,
HSPE1, L1TD1, AMOTL2, CDC42EP3, RPS8, TPM4, FABP5, SPON1, MCL1, ACOT7, PPM1B, ANOS1, LARS1, SLC7A11, HSP90AA1, SLC39A10, TRIO, PTP4A2, RPL23A, ANKRD1, SQLE, MAPK6, TMTC1, LIMS1, ADSS2,
SLC4A7, FSTL1, TERF1, PHGDH, RPL26, RPS23, SYTL2, RPS17, SFPQ, JARID2, CSRP1, EOGT, GNL3, IRS1, EIF3C, THY1, RAP1GAP2, HK2, MAT2A, GFPT2, RPL7, RASGRF2, VARS1, SPRY4, TKT,
IARS1, LRPPRC, SPP1, ACTG2, CYCS, RPSA, PDLIM5, RPL37, TNFRSF21, ANXA2, UGP2, GABRP, CCND1, CLU, CANX, TRAM2, THBS1, P4HB, CASP3, RPS10, PHC1, RPL8, MT-ND5, MT-ND6, SIPA1L2,
MT-ND4, TPTEP1, RHOB, SC5D, RPL9, DHX9, SEC61A1, HSPA5, P2RY1, CD9, GLIPR1, SLC38A2, PRDX3, BPNT2, TENM3, RPL27, KPNA2, CLIC4, SKIL, SHROOM3, NPC1, CYP2S1, TPM1, TNPO1, MVD,
RPL10A, HNRNPA1, LHX1, ZNF714, GALNT1, CSE1L, RPL23, PAICS, S1PR3, NPM1, TMED2, HSP90AB1, RSU1, NCAPG, LDHA, JPT1, DLG5, MAP1B, TNC, NRP2, TPT1, CAPRIN2, TNIK, AZIN1, PGAM1,
CAVIN1, RPS18, SACS, CNN1, SERPINE2, PTPRZ1, DTNA, BZW1, HEG1, PSMB2, PSMD13, PPP4R1, C13orf42, LSS, RPL13A, CCT5, LRRK1, MTHFD2, ANXA1, MACF1, SLIT2, LPP, RPL6, RPL10, SLC1A5,
DSE, IDI1, FKBP14, RPS19, CALR, BHLHE40, FLT1, RPL37A, ITPR2, ATXN3, SLC3A2, IL17RD, TAGLN2, VASH2, EZR, PLS3, KITLG, GPC4, FDFT1, MT-CYB, STT3A, MT-CO2, TOP2A, ARL6IP1, CTSD,
CYP26A1, SRSF1, ITGAV, SLC2A1, RAPH1, PALM2AKAP2, MSMO1, CAV1, SFRP2, PPP2R2C, VAT1L, AEN, UBA52, PSMD11, PFN1, RRM2B, AURKA, RPS12, NANOG, PGRMC1, SKP2, BMPR1A, KIF1A, EPRS1, NCKAP1,
OLFML3, EI24, SNRPN, ASCC3, EPHA2, CTD-2311M21, PHLDA1, HNRNPH1, SPARC, NLGN4X, ZYX, UTP20, CHST2, PALLD, EIF5A, PXN, EDIL3, HSPA8, RPS15A, PSMD2, PTMA, SLC7A1, ANXA5, DAB1, CCT3,
HMCN1, PEA15, GCNT4, NTS, RAB31, MCM4, HNRNPM, TFRC, MYL9, TENM4, PLAU, SERBP1, MYH9, EEF1B2, PSMD3, GULP1, CCN1, GABRB3, PGK1, BCAT1, TOP1, ACTN4, ZNF770, FAT1, NES,
PCNA, RBM47, ITM2B, SSR3, CYP51A1, DNMT3B, PROM1, ADAM19, VCAN, SLC38A1, GARS1, DNAJA1, INSIG1, MDM2, COL12A1, GAPDH, HMGCS1, YES1, AP2M1, PSAT1, TAGLN, MT-ND1, PTPN11, MYC, GAL,
RPS3, RPLP1, PSMB4, FLNC, DDX18, MTND2P28, LMNA, RSL1D1, NAP1L1, PSMD1, CTSC, COL11A1, CADM1, ACTA1, CYB5B, RPS16, NOLC1, RPS14, GLUD1, COTL1, ATP6V1C1, HSPA9, TARS1, STAT3, POLR3G,
FADS2, RPS24, MLLT11, ELK3, RPS3A, ABLIM1, SCGB3A2, TCP1, ZFP42, ACSL3, RAI14, RPL34, GALNT2, MYOCD, CLN8, SPATS2L, DTWD2, CCT6A, CENPF, RPL12, ADD2, RPL4, FGFBP3, FDPS, RPLP0,
SEPHS1, CALB1, PTGES3, FLNA, ACAT2, RPL5, HSPD1, EIF3B, PRDX6, PABPC1, NME1, TUBB6, EPHX1, PTPRG, TXNDC5, VIM, TFPI2, ADAMTS1, CYFIP2, ATP13A3, TES, TUBB2A, RPL21, COL27A1, NUCLEOLIN,
EXT1, CCT7, HMGA1, JAK1, RYR2, MTHFD1, ACTG1, ACTN1, MMP2, MCAM, IER3, LDHB, BCLAF1, POU5F1, ENC1, ARFGEF1, MT-ND2, RET, ATF4, RPS5, MT-CO3, TMSB4X, ADM, DDX21, IGFBP7,
GLS, HK1, PDIA4, PGPEP1, RPS2, YBX1, SEMA6A, GALNT7, CRIM1, ASNS, MDN1, TMEM97, SERPINE1, MT-ND4L, MARS1, NUDT15, TPM2, ARRB1, SLC25A3, COCH, AKAP12, CCN2, H2AZ1, MAN2A1, TJP2,
MT-ATP6, XPOT, NARS1, CDC6, ACTC1, PAWR, FAT3, PSMC4, RPL14, ANXA3, RPL32, KIRREL1, PNP, STT3B, ACTB, CALD1, EIF1AX, INPP5F, DUSP6, CDK14, HHLA1

Down-regulated or lower (498):
ABR, AC010970, ACOX3, ACTR2, ACVR2B, ADD1, ADH5, ADNP, AFDN, AFF1, AFF4, AGL, AGRN, AHCYL1, AHNAK, AIDA, AIF1L, AKAP13, AKAP8L, AKT1, ALPK3, AMOTL1, ANGPT2, ANP32A, ANXA6,
APEH, APLP2, APOE, ARF1, ARF5, ARHGAP28, ARHGAP42, ARL4D, ASAP3, ASH2L, ATF7IP, ATN1, ATP1A1, ATP2B1, ATP2B4, ATP5F1A, ATXN7L3, ATXN7L3B, B3GNT5, B4GALNT3, BAG6, BASP1, BAZ2A, BCR, BEX3,
BMP2, BPTF, BRD2, BTBD2, BTBD3, BTG2, CACNA1H, CALM3, CAMK2D, CAMKK2, CAPN1, CAPNS1, CAPRIN1, CARHSP1, CBL, CBR1, CBS, CBX1, CBX5, CCKBR, CCNG1, CCNI, CD24, CD48, CD63,
CDC42, CDC42EP4, CDH1, CDH2, CDH3, CDK16, CDK6, CELF1, CER1, CFLAR, CGNL1, CHD3, CHD4, CKAP5, CLDN7, CLMP, CLTC, CMTM4, CNDP2, CNOT1, CNTNAP2, COL1A2, COL4A1, COL4A2, COL4A5,
COL4A6, COL5A1, COL5A2, COL6A1, COL6A2, COL9A3, COLEC12, CPE, CPNE1, CPNE3, CPSF1, CRABP2, CSNK2A1, CTBP1, CTDSP2, CTNNA1, CTNNB1, CTNND1, CTSB, CTSV, CWC27, DAG1, DBN1, DCAF5, DCAF7,
DCAF8, DCPH1, DDAH2, DDB1, DDR1, DDX17, DDX39B, DDX5, DHCR24, DIO3, DLC1, DMKN, DNAJC15, DOCK6, DPYSL3, DSG2, DSP, DUSP4, DYNC1I2, EEF1G, EHHADH, EIF4A2, EIF4B, EIF4H, ENAH,
EPB41, EPCAM, EPSTI1, ERRFI1, ETS1, EWSR1, F11R, FAM157A, FAM184A, FARP1, FBLN1, FBN2, FBN3, FGF17, FGFR1, FKBP8, FLNB, FLOT1, FLOT2, FN1, FOXA2, FOXH1, FSCN1, FST, FTH1,
FTL, FUT8, FZD5, FZD7, GAB2, GABARAPL1, GALNT17, GANAB, GATA4, GATA6, GDI1, GDI2, GJA1, GLUL, GNAI2, GNAL, GNAS, GNB1, GNB2, GOLGB1, GPR107, GTF2I, GTF2IP1, GTF2IP4, GTF3C1,
H1-0, H3-3B, H6PD, HACD3, HDAC1, HDAC2, HDGF, HELLS, HIF1A, HIPK2, HLTF, HMGA2, HMGN1, HNRNPA2B1, HNRNPA3, HNRNPC, HNRNPU, HS6ST1, HSD17B4, HSPG2, HUWE1, IFITM1, IGF1R, IGF2BP2, IGF2BP3,
IGFBP5, INPP4A, INPPL1, IST1, ITGA5, ITGB5, IVNS1ABP, IWS1, JCAD, JUP, KCNG1, KCNK12, KDM5B, KHDRBS1, KIAA1191, KIF1B, KIT, KLF8, KLHL36, KRAS, KRT19, KRT8, LAMA1, LAMB1, LANCL1,
LAPTM4A, LAPTM4B, LARP7, LHFPL2, LIN28A, LLGL1, LPGAT1, LRATD2, LRBA, LRIG3, LRRN1, LTBP1, MACROH2A2, MAGED1, MAGED2, MAP4, MARCKS, MARCKSL1, MCC, MDK, MEGF6, MEX3A, MFAP4, MFGE8, MGAT5,
MGST2, MIB1, MID1IP1, MKRN1, MLYCD, MMP14, MORF4L1, MRC2, MRPS6, MSANTD3-TMEFF1, MSH6, MSN, MTA2, MTCH1, MTRNR2L1, MTRNR2L12, MTRNR2L8, MYH10, MYO1B, MYO6, NHERF1, NINL, NIPSNAP1, NISCH, NLGN2,
NME4, NONO, NOTCH2, NOTCH3, NPC2, NPEPPS, NR6A1, NREP, NSD1, NSD2, NTN1, NUCKS1, NUDT4, NXN, OBSCN, OGA, OGT, OTX2, P3H2, PALM, PAPSS1, PATJ, PBX1, PBX2, PCBP1,
PCBP2, PDE10A, PEG10, PELI1, PFKL, PFN2, PGAP1, PGGHG, PGM1, PHACTR2, PITX2, PKM, PKP2, PLCG1, PLCXD1, PLEC, PLPPR3, PNISR, PODXL, POLR2A, PPDPF, PPFIBP2, PPP2R1A, PRDX2, PRDX5,
PREX1, PRKCSH, PRPF40A, PRR14L, PRRC2A, PRRC2B, PRSS8, PSAP, PSIP1, PSME4, PTGR1, PTK7, PTMS, PTPA, PTPRF, PTPRS, PXDN, QPRT, RAB11A, RAB17, RAB3B, RAD21, RAD50, RALGPS2, RBBP4,
RBFOX2, RCAN3, RESF1, RHOA, RHOBTB3, RNF125, RNF213, ROR2, RPA1, RPRM, RPS4Y1, RRBP1, S100A10, S100A13, SAE1, SALL1, SALL4, SCRN1, SDC3, SDCBP, SELENON, SELENOP, SEMA3E, SEMA5A, SEMA6B,
SERINC5, SERPINB9, SETD5, SF3B1, SFRP1, SH3PXD2B, SLC25A13, SLC25A29, SLC2A3, SLC44A2, SLC5A3, SMARCA4, SMARCA5, SMARCE1, SND1, SNRNP200, SNRNP70, SON, SOX11, SOX12, SOX17, SOX4, SPINT2, SPRING1, SPTBN1,
SRGAP2, SRRM1, SRRM2, SRSF11, SSBP3, STAT1, STC1, STMN1, STRN4, SUGP2, SULF2, SUMO2, TBC1D5, TBCD, TBL1XR1, TCF3, TCTN3, TEAD2, TLE5, TMBIM6, TMEM123, TMEM150C, TMEM63A, TMSB10, TNRC18,
TOP2B, TP53I11, TPI1, TPM3, TRIM2, TRO, TTC3, TUBB, TUBB3, TYRO3, UBA1, UBE2R2, UBXN7, UQCRC1, USP11, USP22, UTRN, VANGL2, VASP, VAT1, VCP, VEGFA, VRTN, VWA5A, VWF,
WASF2, WDFY1, WDR11, WLS, WNK1, WSB1, XPO1, XRCC5, YAP1, YWHAE, YWHAZ, ZIC2, ZIC3, ZMYM2, ZMYM3, ZNF217, ZNF395, ZNF516, ZNF571, ZNF608, ZNF609, ZNF649, ZNF664

Set: DEANR1 Endodermal knockdown GSE44875
Study: GSE44875
